cefalotin
Homo sapiens, Harmonizome dataset LINCS L1000 CMAP Chemical Perturbation Consensus Signatures

A semisynthetic, first-generation cephalosporin antibiotic with acetoxymethyl and (2-thienylacetyl)nitrilo moieties at positions 3 and 7, respectively, of the core structure. Administered parenterally during surgery and to treat a wide spectrum of blood infections. (Chemical Entities of Biological Interest Ontology, CHEBI_124991)

Set type: small molecule perturbation
Association: gene-small molecule associations by differential expression of gene following small molecule perturbation
Measurement: gene expression by L1000 assay

Increased expression (5):
- SYNGR3 (synaptogyrin 3)
- PLSCR1 (phospholipid scramblase 1)
- ISOC1 (isochorismatase domain containing 1)
- DISC1 (DISC1 scaffold protein)
- NR3C1 (nuclear receptor subfamily 3 group C member 1)

Decreased expression (8):
- IARS2 (isoleucyl-tRNA synthetase 2, mitochondrial)
- STUB1 (STIP1 homology and U-box containing protein 1)
- NFKBIB (NFKB inhibitor beta)
- ELP6 (elongator acetyltransferase complex subunit 6)
- ZDHHC6 (zDHHC palmitoyltransferase 6)
- TIMP2 (TIMP metallopeptidase inhibitor 2)
- TRAPPC6A (trafficking protein particle complex subunit 6A)
- VAMP2 (vesicle associated membrane protein 2)
